BRD-K71799778_BML-259_SW948_6.0_h_80.0_um
Homo sapiens, Harmonizome dataset LINCS L1000 CMAP Signatures of Differentially Expressed Genes for Small Molecules

Set type: small molecule perturbation
Association: gene-small molecule associations by differential expression of gene following small molecule perturbation
Measurement: gene expression by L1000 assay

Increased expression (37):
- ATF3 (activating transcription factor 3)
- SULF1 (sulfatase 1)
- RCBTB2 (RCC1 and BTB domain containing protein 2)
- 1060P11.3
- HLA-DQB1 (major histocompatibility complex, class II, DQ beta 1)
- DCN (decorin)
- FHL1 (four and a half LIM domains 1)
- ASCL1 (achaete-scute family bHLH transcription factor 1)
- ADO (2-aminoethanethiol dioxygenase)
- WLS (Wnt ligand secretion mediator)
- CPE (carboxypeptidase E)
- MUC16 (mucin 16, cell surface associated)
- RPS4Y1 (ribosomal protein S4 Y-linked 1)
- DDX3Y (DEAD-box helicase 3 Y-linked)
- CHST15 (carbohydrate sulfotransferase 15)
- HLA-DQA1 (major histocompatibility complex, class II, DQ alpha 1)
- ZMIZ1 (zinc finger MIZ-type containing 1)
- HSPA6 (heat shock protein family A (Hsp70) member 6)
- DSP (desmoplakin)
- CD9 (CD9 molecule)
- PLPP3 (phospholipid phosphatase 3)
- CORO1A (coronin 1A)
- HERPUD1 (homocysteine inducible ER protein with ubiquitin like domain 1)
- RPS11 (ribosomal protein S11)
- COL3A1 (collagen type III alpha 1 chain)
- ANGPTL2 (angiopoietin like 2)
- HILPDA (hypoxia inducible lipid droplet associated)
- H1-2 (H1.2 linker histone, cluster member)
- EIF1AY (eukaryotic translation initiation factor 1A Y-linked)
- GPM6B (glycoprotein M6B)
- A2M (alpha-2-macroglobulin)
- FGFR3 (fibroblast growth factor receptor 3)
- MT1F (metallothionein 1F)
- MECOM (MDS1 and EVI1 complex locus)
- HTRA1 (HtrA serine peptidase 1)
- IER5 (immediate early response 5)
- BTG3 (BTG anti-proliferation factor 3)

Decreased expression (60):
- MAP7 (microtubule associated protein 7)
- HOXC6 (homeobox C6)
- AURKA (aurora kinase A)
- TNC (tenascin C)
- CD24 (CD24 molecule)
- CTSH (cathepsin H)
- TOP2A (DNA topoisomerase II alpha)
- NR2F2 (nuclear receptor subfamily 2 group F member 2)
- SCGB2A2 (secretoglobin family 2A member 2)
- ZW10 (zw10 kinetochore protein)
- CA12 (carbonic anhydrase 12)
- KIF20A (kinesin family member 20A)
- SLC25A46 (solute carrier family 25 member 46)
- YWHAB (tyrosine 3-monooxygenase/tryptophan 5-monooxygenase activation protein beta)
- ARL6IP5 (ARF like GTPase 6 interacting protein 5)
- H1-0 (H1.0 linker histone)
- PARP2 (poly(ADP-ribose) polymerase 2)
- XIST (X inactive specific transcript)
- TRIM14 (tripartite motif containing 14)
- SRSF6 (serine and arginine rich splicing factor 6)
- CXCL5 (C-X-C motif chemokine ligand 5)
- AHNAK (AHNAK nucleoprotein)
- RARRES1 (retinoic acid receptor responder 1)
- KMO (kynurenine 3-monooxygenase)
- CDC20 (cell division cycle 20)
- BIK (BCL2 interacting killer)
- MYO6 (myosin VI)
- TCN1 (transcobalamin 1)
- DDX10 (DEAD-box helicase 10)
- LRP10 (LDL receptor related protein 10)
- AKR1B10 (aldo-keto reductase family 1 member B10)
- UGCG (UDP-glucose ceramide glucosyltransferase)
- SYPL1 (synaptophysin like 1)
- NEFL (neurofilament light chain)
- GALNT7 (polypeptide N-acetylgalactosaminyltransferase 7)
- CST3 (cystatin C)
- PTTG1 (PTTG1 regulator of sister chromatid separation, securin)
- WNT5A (Wnt family member 5A)
- RPL36 (ribosomal protein L36)
- CDC25B (cell division cycle 25B)
- GTPBP8 (GTP binding protein 8)
- WASHC4 (WASH complex subunit 4)
- SERPINE2 (serpin family E member 2)
- CXCL14 (C-X-C motif chemokine ligand 14)
- PIP (prolactin induced protein)
- DCK (deoxycytidine kinase)
- GRB14 (growth factor receptor bound protein 14)
- HOXB7 (homeobox B7)
- TLE4 (TLE family member 4, transcriptional corepressor)
- VOPP1 (VOPP1 WW domain binding protein)
- TOX3 (TOX high mobility group box family member 3)
- NRN1 (neuritin 1)
- FZD7 (frizzled class receptor 7)
- TRAF5 (TNF receptor associated factor 5)
- UBE2S (ubiquitin conjugating enzyme E2 S)
- TBC1D4 (TBC1 domain family member 4)
- NNMT (nicotinamide N-methyltransferase)
- PLK1 (polo like kinase 1)
- NOSIP (nitric oxide synthase interacting protein)
- SACM1L (SAC1 like phosphatidylinositide phosphatase)
